Gene set: CPC019 HA1E 6H-BRD-K48803730-10.0
Species: Homo sapiens
Database: Enrichr library LINCS L1000 Chem Pert
Set type: genes differentially expressed after treatment with a drug or compound
Resource: https://clue.io/

Up-regulated or higher (72):
- ACOX1 (acyl-CoA oxidase 1)
- CRYGC (crystallin gamma C)
- HSP90AA1 (heat shock protein 90 alpha family class A member 1)
- TIPARP (TCDD inducible poly(ADP-ribose) polymerase)
- REX1BD (required for excision 1-B domain containing)
- HNRNPA3 (heterogeneous nuclear ribonucleoprotein A3)
- CHCHD7 (coiled-coil-helix-coiled-coil-helix domain containing 7)
- TMEM230 (transmembrane protein 230)
- APMAP (adipocyte plasma membrane associated protein)
- NCK1 (NCK adaptor protein 1)
- ENPP1 (ectonucleotide pyrophosphatase/phosphodiesterase 1)
- C5 (complement C5)
- RRAGA (Ras related GTP binding A)
- CNNM3 (cyclin and CBS domain divalent metal cation transport mediator 3)
- GABRP (gamma-aminobutyric acid type A receptor subunit pi)
- ETF1 (eukaryotic translation termination factor 1)
- AP1S1 (adaptor related protein complex 1 subunit sigma 1)
- BHMT2 (betaine--homocysteine S-methyltransferase 2)
- KAT6B (lysine acetyltransferase 6B)
- ACHE (acetylcholinesterase (Yt blood group))
- FAM53B (family with sequence similarity 53 member B)
- DSG2 (desmoglein 2)
- SYNRG (synergin gamma)
- JUN (Jun proto-oncogene, AP-1 transcription factor subunit)
- ALOX5AP (arachidonate 5-lipoxygenase activating protein)
- NOTCH1 (notch receptor 1)
- AGTR2 (angiotensin II receptor type 2)
- CTH (cystathionine gamma-lyase)
- HMBS (hydroxymethylbilane synthase)
- TGFB2 (transforming growth factor beta 2)
- IL27RA (interleukin 27 receptor subunit alpha)
- AGRN (agrin)
- EID1 (EP300 interacting inhibitor of differentiation 1)
- ANKRD10 (ankyrin repeat domain 10)
- GYG2 (glycogenin 2)
- CACNB2 (calcium voltage-gated channel auxiliary subunit beta 2)
- CMPK1 (cytidine/uridine monophosphate kinase 1)
- APAF1 (apoptotic peptidase activating factor 1)
- NMT1 (N-myristoyltransferase 1)
- ABCA6 (ATP binding cassette subfamily A member 6)
- OLFML2B (olfactomedin like 2B)
- PPFIBP2 (PPFIB scaffold protein 2)
- CRTAP (cartilage associated protein)
- KAZN (kazrin, periplakin interacting protein)
- ABCA5 (ATP binding cassette subfamily A member 5)
- ABCG1 (ATP binding cassette subfamily G member 1)
- CENPN (centromere protein N)
- EBNA1BP2 (EBNA1 binding protein 2)
- LHX1 (LIM homeobox 1)
- RBM6 (RNA binding motif protein 6)
- AKAP13 (A-kinase anchoring protein 13)
- PTPRO (protein tyrosine phosphatase receptor type O)
- CCDC33 (coiled-coil domain containing 33)
- GUF1 (GTP binding elongation factor GUF1)
- NOP14-AS1 (NOP14 antisense RNA 1)
- PHC1 (polyhomeotic homolog 1)
- HSD17B12 (hydroxysteroid 17-beta dehydrogenase 12)
- ALDH1A3 (aldehyde dehydrogenase 1 family member A3)
- FAM153A (family with sequence similarity 153 member A)
- DPF2 (double PHD fingers 2)
- EYA2 (EYA transcriptional coactivator and phosphatase 2)
- NALF2 (NALCN channel auxiliary factor 2)
- CDC14B (cell division cycle 14B)
- ANKRA2 (ankyrin repeat family A member 2)
- PRSS22 (serine protease 22)
- FAM149B1 (family with sequence similarity 149 member B1)
- ITCH (itchy E3 ubiquitin protein ligase)
- RADX (RPA1 related single stranded DNA binding protein, X-linked)
- TMEM109 (transmembrane protein 109)
- IL6ST (interleukin 6 cytokine family signal transducer)
- DOCK9 (dedicator of cytokinesis 9)
- HLA-DRA (major histocompatibility complex, class II, DR alpha)

Down-regulated or lower (30):
EED, CRYZ, ANKRD36BP2, GNL3L, POLR1HASP, CYP2A7P1, ZNF862, PTPN1, PTMA, AIMP2, ZNF839, BABAM2, ZZEF1, GATA3, COLGALT2, ACAA2, ZZZ3, HEMK1, CDC5L, PRDM4, AP1M2, CORO1A, PPP1R14B, ADRA1A, BBS4,
BGN, MYO1F, DDX5, SHB, DNMT3A
